# GPR128 knockdown 96h HEPG2

Organism: Homo sapiens
Source: Enrichr library L1000 Kinase and GPCR Perturbations
Set type: genes differentially expressed after knockdown, knockout, mutation or overexpression of the named gene
Resource: https://clue.io/

Up-regulated or higher (300):
BZW2, TMEM39B, AP1G2, RECQL5, MYH14, DRC8, RAVER2, KTN1, UFL1, FAM90A1, H3C1, C19orf73, HCG9, ARHGEF4, PLEKHM1, H3C12, FANCC, OPHN1, GPM6A, MTRR, GLRB, TBL1Y, RENBP, GABRD, CFAP410,
EPM2A, TPRA1, SPAST, ERBIN, XIST, ALG12, TMEM161A, BUB1, RNF17, NIPAL2, IFT54, ATG10, NFATC4, SRGAP2, IFNA1, USP39, ZSCAN2, RNASE4, LY6G6E, WDHD1, NFYC, ADCY9, ENTPD5, CERNA1, MLLT10,
PIBF1, HCRTR2, TUBB7P, GNL3LP1, NDOR1, MAGIX, RHPN1-AS1, SLC12A4, WNT3, RYR3, BRAF, GTF2I, PPP1R3A, WHR1, CCDC81, ZBED4, TAS2R1, H4C1, AFAP1, ZNF780B, ZNF507, FLOT1, CABIN1, SAMSN1, RAD50,
TIGD6, DOC2B, XBP1, ZNF362, MOGAT2, TCP10L, ART4, BAIAP2L2, RADX, MAPK4, TMSB4Y, CCDC33, LOC100287483, FETUB, G3BP1, LOC81691, LGALS13, ANKFY1, GPRC5B, ATF7, ICOSLG, C10orf95, CHRM4, ZNF473, PTTG2,
ATXN3L, C5AR2, LSM4, IHH, AKIP1, MPST, SLC25A30, PPP1R13B, SLITRK2, PAX2, TGFB2, DCAF7, RAB11B, ETFA, AP1M2, OPN1SW, SPTSSA, CENPC, ZNF471, PRCC, NR4A3, ADH7, EZH2, KIF14, ATP6V1C1,
XRCC3, KIF17, CCDC87, CLMN, FHL1, FAM76A, ZNF549, GPR63, VPS50, TAPBP, LINS1, UGT2A3, DTNA, RAB3GAP1, POU4F3, GAD2, GARNL3, GAB1, NRXN2, NLRP3, LOC100287387, EPB41L4A-DT, OR3A3, RNF31, PRPF40A,
ERMP1, PDYN, MRE11, SLC8A1, CYP2D6, ZER1, MLNR, AMBP, LIN37, OSBP, GSTA1, MCM4, CRIM1, KIF23, ERBB2, TMEM243, ZNF749, HLA-DOA, PDE6B, ERICH1, HS3ST3B1, KCNC1, DRC11, H2AC16, OTUD7B,
HOXA11, MAP9, DENND2D, MSH6, POU2F2, NFKBIE, BAIAP3, BPHL, ECH1, FGFR2, RAB11FIP3, RGS6, PATZ1, CFAP46, APOE, ZMAT5, VRTN, ASF1B, NUDT7, TCTN1, PIK3R5, CCAR2, GINS4, SIRT5, RBBP9,
CCHCR1, PAX1, THAP9, INSRR, ADAM5, NAB2, TAS2R3, OPRD1, NHEJ1, LILRB4, RAD51D, PPARA, INHBC, CREBBP, IKZF4, KIF24, TRPC5, ARVCF, NEO1, OR2F2, GRIK5, NGB, RFX1, LZTR1, SHANK1,
SNAPC5, PLCH1, TIMM17B, UBE2L6, TLK2, CNOT4, MMP15, KIF20B, KIF25-AS1, MEPCE, PCDH11Y, PES1, ANGEL2, H2BC13, LOC100134713, SPI1, G6PC2, RPS6KA6, CCDC93, SPRR3, ARL15, IQCH, ZNF205-AS1, ATPAF2, KCNE2,
MTRF1L, BTN2A3P, TREX2, ZNF571, PRR34, TEX13B, NEU2, TACR1, DCAF11, RRAGB, RPL10L, TDRD12, IL25, TMEM177, ANKMY1, FN3K, CHAT, WSCD1, RNF5, MT1H, PRDM11, F2RL3, RFX3, PDHA2, P2RY1,
ADNP, DUSP21, CREB3L1, AMELX, BIRC5, PSKH1, CYP2A7P1, KCNK13, NEK1, TRAPPC6A, APC2, TSEN2, NVL, SLFN12, FAM182A, PPBPP2, PYGL, NCAPH2, LPAL2, CMKLR1, ZFYVE9, CEBPA, C8A, SERPINF2, UBTF

Down-regulated or lower (300):
ATP6V1B2, SF3A3, MPP3, DGKG, ARMCX5, FKBP1A, IP6K1, MAPK8IP3, LRCH3, EDEM1, LOC730227, HEBP1, ADGRE5, FLJ42627, NCBP3, ATAD3A, RORA, NEUROG3, GTF2H3, TSPY1, IFT46, S100A6, CLDN6, PPP4R1, KARS1,
IQCB1, DNA2, UNC119, CLTC, C3orf52, PHF11, TMEM109, RPS12, RPS26, MLEC, GATA2, PCDHB1, HIGD1A, TYRO3, UCHL3, PRKRIP1, KLK15, APOBEC3C, ICAM1, KAT6A, RWDD2A, FRS3, EMC8, COQ3, SETD2,
IQCE, KCNC2, UQCRFS1, CYFIP1, PACC1, SPCS3, ZNF143, NRIP3, SLC9A1, HERC3, MRPS18A, CDKN2A, PSMD2, ZNF75D, COPS6, LGALS13, C1GALT1C1, LARS1, CDC42EP2, CCR10, CASR, APOBEC1, PSMD1, CSN3, CRYZ,
MALT1, CDA, DDHD2, ZNF768, MAP2K2, STK24, LRCH1, PROSER1, TBC1D15, LMX1B, KRT23, PUM2, MSRA, STRN, IDH3B, MPZL2, SLC25A14, GCNT2, PSMD5, NPPA, ZFP64, NOC2L, ITGB8, H2BC12, NOL9,
EPB41L2, HSPA1L, NADK, USP8, CYB561D2, ETV7, CCND3, CASC3, FOXP3, ACADVL, CHST11, GCHFR, LIF, BARX2, ARHGEF2, ZNF264, DNMT3B, CAMKMT, ZNF215, IK, POLR1E, HMBOX1, PURG, ZFX, S100A12,
TRPC4AP, RNF2, CNGB3, MAP6D1, BAD, ZNF335, BIN1, RAB14, ANKRD40, BTN2A1, SEMA3G, PSMG2, INSL4, IBA57, NOCT, CPLX2, GNA11, SLC25A44, KLHL20, FOSL1, NOL6, USP48, TBC1D19, GRSF1, ZMYND8,
TRIB1, SPHK2, TOMM70, TPI1, TCL6, LINC00474, SERPINB8, HTR5A, MOS, ARF4, FIS1, ITGB5, KDM4C, PSME3, RALB, UCP3, FASLG, DDX23, SPTBN5, SIGLEC15, PFDN1, LRRC8E, CDK17, ROM1, EIF2B5,
FAM53B, KLK13, GGPS1, IGSF9B, PSMC2, PRPF4, GRAP2, USP6NL, ANGPTL4, ATXN7L1, NAALADL1, GNS, RHOV, DIS3, HIVEP3, AURKAIP1, SF3B3, MED22, VPS53, NPR2, PPIA, MAPRE2, AHSP, ANKH, KAT6B,
PLAC1, MYH15, MGA, TLE2, KEL, VPS13D, DCTD, NUP205, ECHDC1, LPAR1, RPS15A, TIMP1, CCDC68, SLC25A40, ZNF721, CDK7, RPL6, SUN2, CCDC7, KDM5B, SEC24C, DPF3, OXCT2, ZNF586, HSD17B10,
CR2, RAB5B, ARHGEF10L, GEMIN4, CAST, KRT33B, NRF1, EZH1, NOS3, LHX5, PDE8A, KCNN1, TCP10L3, FSTL3, KCNA2, INPP1, KCNK7, DUS4L, ARPP19, BORCS8, MAPKAPK2, NAA38, HSPA8, BAG1, TMEM11,
TRAF2, SLC19A4P, SH2D2A, EIF5, ATP6V1D, NPAS2, CEMIP2, PLEKHA4, ARHGEF5, DIP2A, LY6G6C, ARHGEF11, DSC3, S100A13, ZBTB7B, RNF11, CA5B, RPS13, ANO1, SLC29A3, ITPR3, TCF15, STK25, RHAG, STMN1,
RAE1, ENTPD6, ULK1, ALG3, MMP20, CARS2, AP2B1, PPARG, OSBPL8, IST1, ZNF276, BAG4, TBC1D29P, ARHGEF16, TPST1, ANAPC13, INSL6, PRSS53, TTF1, IFT122, ANKS1B, UQCRC2, MICA, ZNF44, CDADC1
